Organism: Homo sapiens
Source: Enrichr library LINCS L1000 Chem Pert Consensus Sigs
Set type: genes differentially expressed after treatment with a drug or compound
Resource: https://maayanlab.cloud/sigcom-lincs/#/Download

Up-regulated or higher (247):
A2M, ABCG2, ABL1, ACAT2, ACOX2, ACTG2, ADGRL3, ADIRF, AGR2, AHSG, ALDH3A1, AMD1, AMIGO2, ANG, ANP32E, AQP1, AQP3, ARL4C, AUTS2, BCAS1, CA2, CANT1, CAPNS1, CCL19, CCL20,
CCNB2, CD200, CD44, CD9, CDC42, CEACAM5, CERS2, CFD, CHI3L2, CHST7, CKB, CLCA1, CLEC3B, CLIC4, CLU, CNN1, COCH, COIL, COL4A5, COL4A6, CPM, CRIP1, CRYM, CSRP1, CTNNB1,
CX3CL1, CYFIP2, DCLK1, DES, DHX40, DKK3, DLK1, DNAJC12, DNMT3B, DOCK4, DPY19L1, DRC9, EFNA1, ELOVL2, EMP3, ETNK1, F2RL1, FABP5, FAM114A1, FAM234B, FAR2, FASTKD3, FBN2, FBXO5, FCGBP,
FGFR3, FRZB, FXYD1, GATA3, GLUD1, GMPR, GNG11, GNG7, GOLPH3L, GPM6A, GPM6B, GPR37, GTPBP8, HAMP, HBB, HEY1, HHEX, HMBOX1, HMG20B, HPGD, HSPB8, IFI6, IFT88, IGFBP2, IMPA1,
IQGAP2, ISCA1, ISL1, ITCH, ITM2C, JAM3, JARID2, JCHAIN, KATNA1, KCNMB1, KIT, KRT13, KRT19, LDB3, LIMS1, LIN37, LPAR1, LTBP3, LTBP4, LTF, MAOB, MAP7, MAPRE1, MBP, MCUB,
MGST3, MLF1, MPC1, MSMB, MT1E, MT1F, MT1G, MT1M, MUC4, MXRA7, MYO9A, NCAM1, NFKB1, NFKBIB, NNMT, NPEPL1, NSL1, NTS, NUP43, ODC1, P3H2, PAK6, PBXIP1, PCOLCE2, PDGFA,
PEG3, PENK, PHLDA2, PIP4K2C, PIPOX, PIR, PITPNC1, PKIG, PLAC8, PLAGL1, PLP2, PLPPR4, PLS3, PLSCR1, PLTP, PMP22, POLG2, POLR2I, PPP1R3C, PRUNE2, PTGDS, PTN, PTX3, RAB31, RALY,
RAMP1, RELB, RGS5, RNASE1, RND1, ROBO1, RRP8, RYR1, S100A10, S100A7, SCRG1, SELE, SELENBP1, SELENOP, SELENOW, SERPINB6, SFN, SFPQ, SH3BP4, SIKE1, SLC35D2, SLC39A8, SMC1A, SMOX, SMPDL3A,
SOD2, SORBS2, SPARCL1, SPINK4, SPINT2, SRPX, ST6GAL1, STAT6, STK26, STOM, SYCP2, SYNM, TARP, TATDN2, TBCB, TDRD12, TF, TFPI, TMX4, TNC, TNFAIP8, TOX, TPD52, TPSAB1, TPSB2,
TPST1, TSNAX, TSPAN3, TSPAN4, TSPAN7, TSPYL5, TUBA1A, TUBB2A, TUBB2B, U2AF2, UGCG, USP48, UTP18, VAMP3, VAMP8, VCAM1, WFDC1, WTAP, ZDHHC11, ZNF410, ZNF423, ZSCAN18

Down-regulated or lower (243):
EDNRB, TMEM259, MAN2B1, LEF1, TPP1, ARAP3, HDAC6, PLIN1, ITGAX, CADPS2, PRKD1, NARS2, G0S2, TIMM9, MECOM, NRP1, LCP1, FGR, SFRP4, PTHLH, PHYH, SMCO4, CASP1, CYP26B1, ADIPOQ,
MBD2, PRELP, LSM8, RNASE3, SLC12A8, CAP2, SLC25A6, CD86, NCKAP1L, CANX, TPST2, STX10, PDZK1, IFI16, MFAP5, ASAP1, CAPN2, EPHB2, LASP1, BCL6, RWDD3, APLP2, ARMCX3, ITGBL1, RUNX1,
MAFB, CLEC7A, THAP12, STUB1, IRS2, EIF5, KLK10, ATP1A1, FGL2, SIRPA, CASKIN2, DACT1, ITGAM, STX3, COL10A1, CALB1, LRRC32, NOTCH2, PODXL, SLC43A3, BTG2, ALDH1A3, CSTA, ELF3, ABCF2,
CLC, ZMYND11, VCAN, APOBEC3A, IDI1, PSD4, LSM5, CILP, GBP1, DPAGT1, PLXNC1, GJA1, CYP1B1, CXCL11, CD1E, NCF2, THEMIS2, FABP4, PPP2R5E, CADM1, LPL, GBP2, GAB2, SULT1C2, BICC1,
FAP, CCN1, POP5, SLC1A4, CEMIP2, RARRES2, OLR1, HLA-F, CCNL2, FSD1, CALCA, NRIP1, IFI30, RPP38, CPSF7, IL1RN, TXNIP, PCDHGA3, GRN, INHBA, FEN1, GAS1, TTC3, PIP4K2B, ADAMTS5,
RGCC, INHBB, ACLY, FOXN3, VNN1, COMP, THBS1, CLNS1A, GANAB, CCN2, ARCN1, E2F2, UTRN, PAPSS1, FZD2, PIP5K1B, GSTK1, ADAM10, GATA6, ALOX5AP, CDV3, CLASRP, CRK, PLOD2, TNNC1,
PSAP, EXOC5, U2AF1, ACTB, ANXA5, NR2F2, NBPF10, KCTD12, TLR4, OGT, SLC1A3, ACSL1, AHCYL1, CLTB, MAPKAPK2, CIZ1, MRPS16, NR4A2, GIMAP4, COL11A1, GTF2H4, ALG8, DLD, CLIC5, NR3C1,
SLC41A3, ANXA3, GALNT3, PRPF19, ADO, HOXB6, ALOX5, NFATC3, BTG1, ANTXR1, DTX4, CHI3L1, C5AR1, ARRB2, CITED2, IFRD2, TMPRSS3, NOX4, DPEP2, MSL1, CFDP1, GPATCH2, EHD3, S100A12, KLF6,
RAB11FIP1, ATP5PF, DHRS2, CELSR1, GDI2, JAG2, PFKFB3, LAMB3, CTNND1, PLXDC1, TRAPPC3, PAK1, NREP, ARHGEF10, HLA-G, YIPF5, PLXNA3, SNX1, LAMB1, HLA-B, TMEM126B, RFTN1, LRRC15, ANOS1, HNRNPUL2,
COL5A2, BHLHE41, LIMA1, SLC26A2, FCN1, LST1, CDA, AQP9, SETBP1, ADAM28, EGR2, ACADVL, GNS, VTCN1, AMOTL2, CYBB, ZNF277, IVNS1ABP

Set: Pyrantel
